# BB-47-YI31_0.1uM

Organism: Homo sapiens
Source: Harmonizome dataset NIBR DRUG-seq U2OS MoA Box Gene Expression Profiles
Set type: drug perturbation
Association: gene-drug perturbation associations by differential expression of gene following drug perturbation
Measurement: gene expression by RNA-seq

Dose=0.1uM, Dapt, Antiamyloidogenic Agents;Notch Signaling Inhibitors;gamma-Secretase Inhibitors targeting PSEN1, PSEN2, APH1A, PSENEN, APH1B (Novartis, 5311272)

Increased expression (7):
- BUD31 (BUD31 spliceosome associated protein)
- RPLP1 (ribosomal protein lateral stalk subunit P1)
- RPS21 (ribosomal protein S21)
- RPS29 (ribosomal protein S29)
- RPLP2 (ribosomal protein lateral stalk subunit P2)
- TMSB10 (thymosin beta 10)
- CCT7 (chaperonin containing TCP1 subunit 7)

Decreased expression (1):
- PMEPA1 (prostate transmembrane protein, androgen induced 1)

Link: https://pubchem.ncbi.nlm.nih.gov/compound/5311272
